GTF2F1
Homo sapiens, CM4AI KOLF21J CRISPRi Gene Perturbation Atlas, Harmonizome

Up-regulated genes (241):
CMTM1, PLXDC1, KLHDC4, LRRN4, DOK7, MPHOSPH8, COL6A6, SLC22A13, B3GALNT1, ZGPAT, LRRTM1, JAG2, SLC67A1, MYH7, SPATA31C1, IRGM, DAO, WDR53, MAP3K19, TEX53, RPS27L, PGLYRP1, DLX3, PNLIPRP1, B4GALNT1,
NRN1, STX5, ATG4B, P2RY2, SPI1, ART1, SS18, CLU, SLC17A3, VCX2, ATOH1, GTF2B, LMF1, SMIM41, MLANA, CD55, C19orf38, FAM149A, JOSD1, OR10AG1, HNF1B, TLE4, LIMS4, CSF1, RABGGTA,
LRRC75A, HPX, SYCP2, M6PR, OTUD1, OR52N2, STRC, MARK2, CYS1, SCML4, CCDC70, ZNF107, ZNF138, RGPD5, MUC20, KRTAP5-11, TNNI2, ITIH2, ABCA6, AZGP1, SLC35E2B, ZNF500, TLR5, CCPG1, RBPJL,
SLC60A2, ULBP3, KPNA7, SLC25A26, SAMD10, KIF4B, KLK15, GPRC6A, DNAH10, MROH2A, GATA3, LILRB3, RANBP3L, FOXI3, SLFN11, MAOB, CD200R1, SCN11A, GEM, KBTBD11, FZD8, SLC6A20, P2RY6, LRRC71, ATP1A4,
CERT1, AP3M1, SMOC1, ADRB2, GPR135, PDIA4, AVP, PEBP4, ARFRP1, ZNF787, SLC25A45, POFUT4, KCNQ3, DDX55, ADAM9, GPR45, CACNA1E, OOSP1, NCAPH, MORN3, ZNF556, OR2A12, AMN, ZFP92, C19orf73,
PARG, DOT1L, LPA, LYZL1, DLX4, TMED6, NCR3, PCDHB13, LRRIQ4, HIGD1B, ADAD2, CCL19, PNLIPRP2, POU4F1, GGACT, NUTM2A, TPRX1, POTEF, HRH1, CLC, EGR2, FBXO32, C17orf107, ITGAM, GALR3,
CELA3B, MAB21L3, C4BPA, SPATA16, KAT6B, GSTA3, FAM209A, CXorf38, CNNM2, RAD21L1, HSF4, GSTT2B, TRPM2, GLRA3, IHO1, ETV7, CD300LF, GRIN1, KCNS1, FZD6, SLC26A2, C17orf113, MOB3C, CPO, SPINK6,
EBF2, BSND, GFI1, IL21R, OR5P3, GRIK1, ZNF570, VEGFD, ZNF283, CISH, EXD1, SLC39A5, TMEM17, LVRN, ZNF319, LTB, VBP1, KCNK6, ZSWIM6, TUBB8, NPFFR1, SETSIP, CNTN4, NCKAP5, TMEM276-ZFTRAF1,
PFKFB1, SLC25A43, CAPN14, SNTN, PCDHA13, MNMIP1, SULT1A2, LY86, CXCL1, VWA1, YIPF7, STKLD1, CAMKK1, LOC124902694, LMX1A, IL11RA, UNC13A, SMIM43, PIANP, HS3ST3A1, CALCA, CSGALNACT2, PRR23A, PLN, ZNF136,
FBXW10, SLC16A6, MORN1, SH2D4B, CLCN1, STOML3, ZNF225, LOC124906010, RAPSN, TFG, ODAPH, MAGEB6, RSPH6A, TMPRSS13, PTPRS, PYDC1
